# CPC017 HEPG2 6H-piceatannol-10.0

Organism: Homo sapiens
Source: Enrichr library LINCS L1000 Chem Pert
Set type: genes differentially expressed after treatment with a drug or compound
Resource: https://clue.io/

Up-regulated or higher (49):
- ACVR1 (activin A receptor type 1)
- ADH5 (alcohol dehydrogenase 5 (class III), chi polypeptide)
- AKR1C2 (aldo-keto reductase family 1 member C2)
- ALDH3A1 (aldehyde dehydrogenase 3 family member A1)
- ALDOB (aldolase, fructose-bisphosphate B)
- APOC4 (apolipoprotein C4)
- ARHGDIA (Rho GDP dissociation inhibitor alpha)
- ARHGEF16 (Rho guanine nucleotide exchange factor 16)
- C1orf35 (chromosome 1 open reading frame 35)
- C5 (complement C5)
- CCL25 (C-C motif chemokine ligand 25)
- CD6 (CD6 molecule)
- CDHR1 (cadherin related family member 1)
- CDK10 (cyclin dependent kinase 10)
- CEP97 (centrosomal protein 97)
- CHRD (chordin)
- CLTA (clathrin light chain A)
- COL1A1 (collagen type I alpha 1 chain)
- CPN2 (carboxypeptidase N subunit 2)
- DLEC1 (DLEC1 cilia and flagella associated protein)
- DSP (desmoplakin)
- DYNC1LI2 (dynein cytoplasmic 1 light intermediate chain 2)
- ECEL1 (endothelin converting enzyme like 1)
- EFNA3 (ephrin A3)
- ERLIN1 (ER lipid raft associated 1)
- FBXW10B (F-box and WD repeat domain containing 10B)
- FER (FER tyrosine kinase)
- FMO2 (flavin containing dimethylaniline monoxygenase 2)
- GUSB (glucuronidase beta)
- H2BC8 (H2B clustered histone 8)
- IL13RA1 (interleukin 13 receptor subunit alpha 1)
- IL6ST (interleukin 6 cytokine family signal transducer)
- MBNL2 (muscleblind like splicing regulator 2)
- NOL3 (nucleolar protein 3)
- NPY (neuropeptide Y)
- PLS3 (plastin 3)
- POLE2 (DNA polymerase epsilon 2, accessory subunit)
- PTK2B (protein tyrosine kinase 2 beta)
- RBM15B (RNA binding motif protein 15B)
- RFX1 (regulatory factor X1)
- RNASEH2A (ribonuclease H2 subunit A)
- RPIA (ribose 5-phosphate isomerase A)
- RPL18 (ribosomal protein L18)
- SLC14A2 (solute carrier family 14 member 2)
- SLC5A6 (solute carrier family 5 member 6)
- SMC1A (structural maintenance of chromosomes 1A)
- SYNGR3 (synaptogyrin 3)
- UTP25 (UTP25 small subunit processome component)
- ZXDC (ZXD family zinc finger C)

Down-regulated or lower (46):
KAZN, RAB11FIP2, LHX1, ATP6V0E1, ATXN10, NRG1, TGFB1, KIF17, SKIC2, LEPR, NHLRC2, AKR1A1, NRTN, PDE4DIP, ATP6V0C, AKIRIN2-AS1, KAT7, NRSN2, FAM120A, RBCK1, HUS1, ABI2, HTR3A, SPAG1, TDRD3,
IFT74, PRY, ITGB4, CYP2R1, APLNR, RABEPK, PIGB, DKFZP434A062, KHDRBS3, DFFB, CCDC30, INO80B, GZMK, CLCNKB, PRPF18, ITCH, ANAPC5, FGFR4, P2RY2, CBFA2T2, P2RY14
